Organism: Rattus norvegicus
Source: Enrichr library DrugMatrix
Set type: genes differentially expressed in rat or human cells and tissues after a compound
Resource: https://ntp.niehs.nih.gov/drugmatrix/

Up-regulated or higher (286):
Abcb6, Abcc2, Abcc3, Abcc4, Acaa1b, Acad8, Acly, Adh1c, Adi1, Adora3, Afg3l2, Ak3, Akr1a1, Akr1b15, Akr1c14, Akr1d1, Akr7a3, Aox1, Apoa1, Apoo, Arf4, Asxl1, Tat, Atp5f1c, Atp5f1d,
Atp5mc1, Atp5pb, Banf1, Bcap31, Bkgd, Bola3, C1qbp, C3, Calm3, Camk2n1, Canx, Capn15, Cbs, Ccng1, Ccs, Cebpa, Cept1, Cert1, Ces1c, Cfl1, Chst10, Cidea, Cldn3, Cltc, Clu,
Cmbl, Cnn3, Copa, Copb2, Copg1, Copz1, Copz2, Cpt2, Creg1, Ctsc, Cyb5a, Cyb5b, Cycs, Cyp1a1, Cyp1a2, Cyp2c22, Cyp2c6, Cyp3a18, Cyp3a23-3a1, Cyp51, Dapk1, Dcakd, Dcxr, Ddc, Dhdds,
Dio1, Dnajc3, Dohh, Dstn, Dusp2, Ebpl, Epcam, Ephx1, Esd, Exosc4, Faap24, Fahd2a, Fam162a, Fbxw5, Fh, Fkbp11, Fkbp1a, Ftcd, Fth1, Gabarap, Gamt, Gclc, Gclm, Gda, Gfm1,
Ghdc, Glod5, Gmppa, Gpx2, Grpel1, Gsr, Gsta2, Gstm1, Gsta3, Gstp1, Gstt1, Gstt3, Havcr1, Hcfc1r1, Hmga2, Hmgcr, Hmgn1, Hmgn3, Hmox1, Hnrnpk, Hpn, Hprt1, Hrg, Hspa8, Hspb8, Hspe1,
Ibsp, Icam1, Il1rap, Immt, Inhbe, Irak1, Isyna1, Kcna2, Kgd4, Kmo, Lage3, Lamtor2, LOC120102456, Lrp11, Lrpprc, Lyplal1, Mag, Manba, Mbl1, Me1, Mgat3, Mgmt, Micu2, Mif, Mmp2,
Mpst, Mrpl17, Mrps30, Mrps7, Msmo1, Mst1, Mxd4, Ndel1, Nherf1, Ninj1, Nipsnap1, Nipsnap3a, Nlgn2, Nme1, Nme2, Nnt, Nptxr, Nqo1, Nudt7, Orm1, P4hb, Pabir1, Paics, Papss1, Park7,
Pbld1, Pcbp1, Pcsk6, Pdia3, Pdia4, Pdlim1, Pecr, Perp, Pgam1, Pgrmc1, Phlda3, Pld2, Plin3, Pold4, Popdc2, Ppif, Ppm1a, Ppp2r1b, Ppp4r3a, Prdx1, Psma1, Psma2, Psma4, Psmc4, Psmd6,
Psme2, Ptgr1, Rab5if, Rack1, Reep6, Rexo2, Rfk, RGD1561181, RGD1564906, Rnasek, Rnf130, Rnf181, Rnf5, Rpl12, Rpl23, Rpl29, Rpl6, Rps10, Rps15, Rps19, Rpsa, Rrp7a, Scn4a, Sec11a, Sec11c,
Sec22b, Sec23b, Selenbp1, Selenof, Selenoi, Selenop, Serpina10, Skic8, Slc22a18, Slc25a3, Slc3a2, Slc40a1, Slc48a1, Smad5, Smim14, Snx3, Sod2, Spcs3, Spon2, Srm, Ssr2, Ssr3, Ssr4, Stard10, Stbd1,
Stip1, Stradb, Tacr1, Taldo1, Tardbp, Tbce, Tcea3, Tfrc, Timm23, Tmbim6, Tmed2, Tmed9, Tmem134, Tmem150a, Tmem205, Tmem97, Tmt1a, Tram1, Trappc6a, Tubb4b, Txn1, Ubqln1, Ugdh, UGT1A6, Ugt2b15,
Uso1, Usp14, Vdac2, Vdac3, Vkorc1, Vps26a, Vps51, Wdr83os, Yipf5, Zwint

Down-regulated or lower (314):
Clpx, C4bpa, Fgb, Aifm1, Alad, Abcc6, Slco1a1, Serpina3c, C9, Fabp7, Serp1, Acsl1, Klkb1, Slc7a9, Wfdc2, Sult1a1, Coa5, Ldha, Asic3, Amfr, Bzw1, F10, Atp1b1, Ostf1, Pdia5,
Psmb3, RGD1565157, Ube2b, Lipc, Kctd6, Slc16a1, Cyp2e1, Oas1k, Abca8a, Dnpep, Glul, Stat3, Ywhag, Cyp4f6, Tbca, Acads, Adprs, Fmo1, Amacr, Tst, Cth, Eif2s1, Azgp1, Ndufb11, Ube2l6,
Hp, Tm4sf4, Plac8, Atp6v0b, Hspa5, C1qc, Abcb11, Dpyd, Dpys, Grhpr, Slc37a4, Pgap6, Serpina3n, Mtch2, Mtarc2, Slco2b1, Adtrp, Pttg1ip, Mrps24, Rida, Cyp2c11, Nupr1, Snrnp25, Scp2, Ctdsp1,
Dek, Nsdhl, Uqcrh, Pts, Prodh1, Slc10a1, Ppp1r3c, Gnb1, Tmem256, Alas2, Rarres2, Nrep, Lrp1, Acaa2, Pmpca, Ephx2, Slc25a25, Naxe, Eif5, Gne, Nubp1, Klf9, Mat1a, Ccl6, Cd302,
St3gal6, Sod1, Carhsp1, Hao2, Stac3, Cyp7a1, Mvk, Snw1, C1qb, Tyrobp, Glyatl2, Prodh2, Crot, Srd5a1, Slc66a2, Cyp2a2, Alcam, Pon1, Cavin3, Gk, Dus1l, Wbp1l, Eif2s2, Insig2, Myd88,
Pemt, Tmed7, Slc22a7, Fasn, Fbp1, Spp2, Sult1e1, Itih4, Bsg, Ctsh, Atp5f1a, Fcna, Acadl, Baat, Fads1, Rps3a, Ivd, Sumo3, Cdc50a, Kynu, Prdx4, Acp2, Osgin1, Cisd1, Cpt1a,
Tmem176a, Kat2b, Slc38a3, Apoa2, Htra1, Cpb2, Dnase1l3, Sparc, Aldh3a2, Reln, Fabp1, Cxcl12, Serpind1, Rnase4, Emc2, Ubl4a, Pkig, Prph, Pgk1, Ndufb8, Pmvk, Slc38a2, Babam2, Csde1, Slc27a2,
Apoe, Pxmp2, HSD3B, Pitpnb, Dlc1, Abi1, Zfp36l1, LOC100125365, LOC120101643, Plbd1, Apcs, Rps6, Pc, Rbis, Hal, C4bpb, Fbxo9, Gckr, Gc, Nudt4, Prg2, Alb, Mgat4b, Sult2a1, Chac1,
Pck1, Nr1h3, C1qa, Slc6a13, Jade1, Minpp1, S100a9, Shmt2, Mrpl28, Crem, Pccb, Ahcy, Map2k5, Hadhb, Atp6v1c1, Cnppd1, Macrod1, Pah, Fcgrt, Acadvl, Dram2, Nt5e, Btg2, Ang, Aadac,
RT1-Da, Depp1, Etfb, Isca2, Igfbp3, Slc22a1, Rbp1, Fetub, Zfand6, Furin, Mpc1, Tsc22d1, H1f0, Sert1, Lypla1, Pfdn5, Apoc1, Urah, RGD1565889, Npc2, Eef1b2, Khk, Hsd17b2, Vtn, Cyp17a1,
Bach1, Xpo7, Polr2i, Fads2, Apoa5, Msrb1, Atf3, Puf60, Ehhadh, Avpr1a, G6pc1, Adamts1, Sf3b2, Rpl10, Cp, Tln2, Cfi, Papss2, Rps8, Gnmt, F5, Cela1, Rps17, Retsat, Sdc2,
Serping1, Ier2, Csrp1, Hacd2, Slc19a2, Eif4g2, Acadm, Pigr, Zfp36, Cdo1, Asgr2, Cpq, Use1, Pnrc1, Cox14, Hadh, Ypel3, Cul3, Hacl1, Cd74, Cideb, Itih3, Uox, Serpina3m, Acox1,
Csad, Nit2, Rpl39, Ca3, Plpp3, Sc5d, Dgat2, SULT1C1, Prkd3, Serpina11, Jtb, Qprt, Mgst1, Dnajc15

Set: Melatonin-2000 mg/kg in Corn Oil-Rat-Liver-5d
